Organism: Homo sapiens
Source: Harmonizome dataset LINCS L1000 CMAP Signatures of Differentially Expressed Genes for Small Molecules
Set type: small molecule perturbation
Association: gene-small molecule associations by differential expression of gene following small molecule perturbation
Measurement: gene expression by L1000 assay

Increased expression (30):
1060P11.3 AKR1B1 AMIGO2 CALR DDIT3 DNAJB9 EDEM1 GJA1 HERPUD1 HMGCS1 HMOX1 HSPA13 HYOU1 IGKC IL1R1 LGALS3 MANF MAT2A NKX3-1 NRG1 NTS NUCB2 PDIA4 RPL37A SDF2L1
SLC33A1 SLC7A11 STAR VEGFA VIM

Decreased expression (12):
- RHOBTB3 (Rho related BTB domain containing 3)
- ABL1 (ABL proto-oncogene 1, non-receptor tyrosine kinase)
- MECOM (MDS1 and EVI1 complex locus)
- GAS1 (growth arrest specific 1)
- RPS4Y1 (ribosomal protein S4 Y-linked 1)
- S100A8 (S100 calcium binding protein A8)
- DDX3Y (DEAD-box helicase 3 Y-linked)
- MEIS1 (Meis homeobox 1)
- EGFL6 (EGF like domain multiple 6)
- RARRES2 (retinoic acid receptor responder 2)
- FBLN1 (fibulin 1)
- SORBS1 (sorbin and SH3 domain containing 1)

Gene list: BRD-K14441456_-666_MCF7_6.0_h_10.0_um
